# Rifampin-99 mg/kg in CMC-Rat-Liver-3d

Organism: Rattus norvegicus
Source: Enrichr library DrugMatrix
Set type: genes differentially expressed in rat or human cells and tissues after a compound
Resource: https://ntp.niehs.nih.gov/drugmatrix/

Up-regulated or higher (322):
A2m, Aadac, Aadat, Abcb11, Abcc2, Abcc6, Abhd2, Acaa1b, Acadl, Acadm, Acadvl, Acsl1, Adh4, Adi1, Ak3, Akr1d1, Akr7a3, Aldh6a1, Amacr, Ammecr1l, Ang, Ankrd46, Aox1, Apcs, Apoa1,
Apoa2, Apoa5, Arf5, Arl1, Asgr1, Asgr2, Atp5f1c, Atp5f1d, Atp5mf, Atp5pb, Atp6v1c1, Babam2, Bcap31, Bcar3, Bri3, Btf3, C17h6orf62-ps1, C1s, C3, C4bpa, C4bpb, C5h1orf210, C5h1orf50, C9, Ca5a,
Canx, Cavin3, Cbr4, Ccs, Ccz1, Cdc42, Cdc50a, Cdh1, Cebpa, Cept1, Ces1c, Cfi, Churc1, Cks1b, Cldn3, Clu, Clybl, Cmc1, Cnn3, Cnppd1, Col18a1, Comt, Cops4, Cpn1, Cpt1a,
Cr1l, Crot, Cstb, Cth, Ctsl, Cxcl12, Cyb5a, Cyp2a2, Cyp2e1, Cyp3a18, Cyp3a23-3a1, Cyp3a9, Cyp4f6, Cyp7a1, Cyp8b1, Ddc, Decr1, Depp1, Dmac1, Dnpep, Dram2, Dstn, Echs1, Eef1b2, Ehhadh,
Eif2s1, Eif3g, Eif5, Emc3, Enpp1, Enpp2, Ephx1, Erlin1, Etf1, Fabp7, Fads1, Fads2, Fah, Fgb, Fgf9, Fmc1, Fmo1, Fmo3, Fmo5, Fndc3a, Ftcd, Galnt11, Gc, Gclm, Gdi2,
Gjb1, Gk, Glyatl2, Gne, Grhpr, Grpel1, Gstm1, Gsta3, Gstp1, Gstt3, Gtf2h5, Gucy1b2, Hacl1, Hal, Hao2, Hbp1, Hdip1, Herpud1, Hmgn1, Hnrnpm, Hoga1, Hprt1, Hsbp1, Hsd17b2, Hsd17b6, HSD3B,
Hsd3b7, Hspa5, Idi1, Il1rap, Il6st, Ilk, Inmt, Itih3, Ivd, Ivns1abp, Jade1, Kcnb1, Klf15, Klf9, Krcc1, Lactb2, Lamp2, Lamtor2, Lcat, Lgals8, Lias, LOC679725, Lrp11, Lrpprc, Ltap1,
Lyplal1, Manf, Mat2b, Mbl1, Mpc1, Mpnd, Mrpl28, Mrpl43, Mrpl9, Mrps23, Msmo1, Mst1, Mtarc2, Mterf4, Mtus1, Naxd, Ndfip1, Ndufb11, Ndufb8, Ndufs7, Nipsnap3a, Nit1, Nit2, Nme3, Npm1,
Nr1d2, Nrep, Nt5e, Oaf, Olr1, Otc, Pah, Paics, Pbld1, Pck1, Pfdn5, Pgrmc1, Phb2, Pigr, Plbd2, Plg, Plpbp, Plpp3, Pc, Pold4, Polr2i, Ppp2r1b, Prdx4, Prkd3, Psma5,
Psma6, Psme1, Ptger3, Ptgr1, Pts, Pxmp2, Pyroxd2, Rab5if, Rbp1, Reep6, Retreg1, RGD1564906, RGD1565889, Rida, Rmnd5a, Rnaset2, Rnf130, Rnls, Rpl10, Rpl10a, Rpl12, Rpl32, Rpl39, Rps11, Rps17,
Rps19, Rps20, Rps3a, Rps6, Rps8, Rpsa, S100a16, Sc5d, Sdf4, Sds, Sec11a, Sec23b, Selenof, Selenoh, Selenop, Serf2, Serpina10, Serpina11, Serpina3c, Serpina3m, Serpina3n, Serpina7, Serpind1, Sfr1, Skic8,
Slc22a1, Slc22a18, Slc25a10, Slc27a2, Slc2a2, Slc37a4, Slc38a3, Slc38a4, Slc40a1, Slco2b1, Smim7, Snw1, Spp2, Srsf11, Ssr3, Stac3, Stard10, Stmp1, Suclg1, SULT1C1, Sult1e1, Tarbp2, Tbca, Tbce, Thada,
Thnsl2, Timm10, Timm23, Tmbim6, Tmed2, Tmem218, Tmt1a, Tprg1l, Tspan12, Ube2b, Ugdh, Ugp2, Upb1, Use1, Uxt, Vegfa, Vps29, Washc3, Yipf1, Zfand6, Zfyve21

Down-regulated or lower (278):
Acaa2, Acly, Acox1, Acox2, Acp2, Acta2, Acy1, Adh1c, Adhfe1, Adipor2, Adora3, Adtrp, Agpat2, Ahcy, Akr1a1, Akt1, Alb, Amfr, Ankrd13c, Apoc1, Apoe, Arhgef19, Aspg, Tat, Atf3,
Atp1b1, Atp5f1a, Atp5mc1, Atp5mc3, Atp5po, Atp6ap2, Avpr1a, Baat, Banf1, Bckdhb, Bkgd, Bmal1, Bsg, C13h1orf115, C1qa, C1qb, C1qbp, Ca3, Calm2, Calm3, Capn15, Carhsp1, Cbs, Ccl6, Cd14,
Cd63, CES5, Chka, Chst10, Cideb, Cisd1, Cisd3, Clpx, Col4a1, Cops6, Cops9, Copz1, Cox18, Cox5a, Cox7b, Cp, Cpb2, Cpt2, Csrp1, Ctsh, Ctss, Cycs, Cyp2c11, Cyp2c22, Cyp51,
Dab2ip, Dapk1, Dexi, Dgat2, Dlat, Dnase1l3, Dynll1, Eci3, Egfr, Eif4g2, Eln, Enpep, Ergic1, Erp29, Esd, Etfb, Faap24, Fabp1, Fam98a, Fasn, Fbxo9, Fcna, Fetub, G0s2, G6pc1,
Gbe1, Gck, Gckr, Gclc, Gda, Ghdc, Glod5, Glul, Gnmt, Hadhb, Helz2, Hikeshi, Hmga2, Hmgcs1, Hp, Hrg, Hspa8, Hspe1, Ibsp, Icam1, Ifngr1, Immt, Inhbe, Insig2, Isca2,
Itih4, Itpa, Kcna2, Kdelr2, Pnp, Kmo, Kynu, Ldha, Ldhal1, Lgalsl, LOC100125365, LOC120101643, LOC120102456, LOC685548, Lrp1, Lypla1, Macrod1, Macroh2a1, Mal2, Map2k5, Mcrip2, Mdh1, Mdh2, Me1, Mfsd2a,
Mgat3, Mgat4b, Mgst1, Micos10, Mif, Mogs, Mrps5, Napa, Ndufa3, Ndufa5, Ndufv2, Nedd8, Ninj1, Nipsnap1, Nlgn2, Nme2, Notch2, Nptxr, Nr1i2, Nsdhl, Nsun2, Nudt4, Nupr1, Oas1k, Ola1,
Oplah, Osgin1, Pabir1, Papss2, Park7, Pdcd6ip, Pdlim1, Pecr, Pemt, Perp, Pgam1, Pgap6, Pgk1, Phlda3, Pklr, Pmpca, Pmvk, Pnrc1, Pon1, Popdc2, Ppa1, Ppp1r3c, Prkci, Prodh1, Prodh2,
Psmb7, Psmd4, Psme4, Psph, Pttg1ip, Rab38, Ran, Rarres2, Rdh7, Retsat, RGD1309362, RGD1565157, Rnf8, Rpl6, Rrp7a, Rtcb, S100a9, Samm50, Sar1b, Sars1, Scn4a, Sdhb, Sdhd, Sephs2, Serp1,
Serping1, Serpini2, Sert1, Shmt2, Slc16a1, Slc19a2, Slc25a25, Slc34a2, Slc6a13, Slpi, Smad5, Smim14, Smpd1, Snx3, Sod1, Sod2, Sparc, Sptbn1, Sqor, Srd5a1, St3gal6, Sub1, Sult1a1, Sult2a1, Sumo3,
Tacr1, Tagln2, Tfrc, Tgoln2, Tmed7, Tmed9, Tmem14c, Tmem150a, Tmem97, Tpt1, Trap1, Tsc22d1, Tsku, Tst, Ttn, Tuba1b, Tubb4b, Txn1, Ugt2b15, Unc50, Urah, Urod, Uso1, Vdac3, Vkorc1,
Vps51, Yars1, Zfhx4
